CRCGN009_HEPG2_24H:I13
Homo sapiens, Harmonizome dataset Carcinogenome Chemical Perturbation Carcinogenicity Signatures

5-(4-{2-[methyl(2-pyridinyl)amino]ethoxy}benzyl)-1,3-thiazolidine-2,4-dione 21.82 um perturbation at 24 h in HEPG2 (Carcinogenome)

Set type: small molecule perturbation
Association: gene-small molecule perturbation associations by differential expression of gene following small molecule perturbation
Measurement: gene expression by L1000 assay

Increased expression (140):
EPHB2 RPL39L MAP7 MAMLD1 LCN2 RAB11FIP1 NANOS3 IKBKE TBPL1 NOTCH1 CHN1 GATA2 PPARG ST3GAL5 EPHA3 FCHO1 DFFB SMARCD2 CCDC92 INPP4B MYLK P4HTM PIH1D1 IKZF1 ADRB2
LAGE3 RAB4A NR3C1 TAC4 SNAP25 DEFA6 MOK DEFA5 HERC6 NR3C2 CBR1 CARMIL1 PMM2 IL1B MLLT11 ABCC5 CDX1 PREX2 HOXA10 REG3A MSRA MMP2 CHRND SLCO1B3 GTF2IRD2B
DYRK3 MMP3 UBASH3A NPY4R2 COL4A1 POM121L2 HMOX1 CASP6 CBR3 JADE2 SLC24A4 TIAM1 MYRIP LOC107985101 CLDN3 IL5 SOX17 SLC66A3 SLC5A2 PLD3 ZNF493 NKX2-5 TESMIN OXCT1 DNAH2
REG1B GCNT1 KLHL9 RRS1 COQ8B CHRNB3 WDR7 CHODL BTK IFNB1 FGF16 PAX1 NUDT9 KCNK13 HTR1D TESPA1 SLC25A13 GLT8D2 PEX11A CDKL2 SPATA6L VENTX FANCF NRCAM FN3K
VWA7 INSIG1 GUCA1B TRAM2 GLI2 SNAI1 UCP1 PITPNM3 IL13 TEX28 CD40LG ADNP CYP2R1 CDKN1C ZNF589 GPR15 PMAIP1 GPR68 TMEM223 LBX1 PLSCR3 NTN1 CCL2 OLFML2A CASP10
ZSCAN16 CISD1 OBSCN SKI CPPED1 PTGS2 PIK3R3 IRGC AANAT ARAP3 NUP37 NXPH4 CARTPT IL24 NPBWR2

Decreased expression (57):
NGRN, TLR4, DUSP6, LOC124907782, CAB39, ARID5B, ZMIZ1, TLCD3A, HSD17B11, YTHDF1, SPAG4, DHRS7, PCNA, STUB1, DNAJA3, FIS1, ST6GALNAC2, VDAC1, INTS3, UBE3C, MRPS2, HERPUD1, CLTB, ANXA10, GTPBP8,
CDPF1, TM9SF3, MUS81, DBNDD2, SMPD4, BLCAP, GET1, HSPB8, TWF2, FBXL12, CTSE, PPRC1, EIF5, PSMB8, BEX2, TIMM44, STAT1, SUV39H1, HAX1, EIF4ENIF1, NCK1, MACF1, TACC2, YME1L1, MOGS,
ACAA1, NT5DC2, ABCF3, CCNB2, FLRT3, STK25, ZNF668
